Organism: Homo sapiens
Source: Harmonizome dataset LINCS L1000 CMAP Signatures of Differentially Expressed Genes for Small Molecules
Set type: small molecule perturbation
Association: gene-small molecule associations by differential expression of gene following small molecule perturbation
Measurement: gene expression by L1000 assay

Increased expression (19):
- CD24 (CD24 molecule)
- CDC42EP3 (CDC42 effector protein 3)
- DENND1B (DENN domain containing 1B)
- DIPK1A (divergent protein kinase domain 1A)
- DPP4 (dipeptidyl peptidase 4)
- DPYSL3 (dihydropyrimidinase like 3)
- EPAS1 (endothelial PAS domain protein 1)
- HOPX (HOP homeobox)
- MSMB (microseminoprotein beta)
- NEB (nebulin)
- NELL2 (neural EGFL like 2)
- PDGFRA (platelet derived growth factor receptor alpha)
- RCBTB2 (RCC1 and BTB domain containing protein 2)
- RPS6KA2 (ribosomal protein S6 kinase A2)
- SFTPB (surfactant protein B)
- STAP1 (signal transducing adaptor family member 1)
- TRD (T cell receptor delta locus)
- TRDV3 (T cell receptor delta variable 3)
- TXNIP (thioredoxin interacting protein)

Decreased expression (17):
- STXBP2 (syntaxin binding protein 2)
- RCAN1 (regulator of calcineurin 1)
- SLC39A4 (solute carrier family 39 member 4)
- CXCL5 (C-X-C motif chemokine ligand 5)
- UQCRC1 (ubiquinol-cytochrome c reductase core protein 1)
- CST3 (cystatin C)
- SCAND1 (SCAN domain containing 1)
- MTF2 (metal response element binding transcription factor 2)
- LTBP3 (latent transforming growth factor beta binding protein 3)
- GAS7 (growth arrest specific 7)
- SNHG32 (small nucleolar RNA host gene 32)
- CDKN1B (cyclin dependent kinase inhibitor 1B)
- CLEC11A (C-type lectin domain containing 11A)
- H2BC12 (H2B clustered histone 12)
- FAM216A (family with sequence similarity 216 member A)
- TNFRSF10B (TNF receptor superfamily member 10b)
- RYBP (RING1 and YY1 binding protein)

Gene set: BRD-K66782112_ICI-162,846_PC3_6.0_h_10.0_um
